Set: Tacrolimus-134 mg/kg in CMC-Rat-Kidney-3d
Species: Rattus norvegicus
Database: Enrichr library DrugMatrix
Set type: genes differentially expressed in rat or human cells and tissues after a compound
Resource: https://ntp.niehs.nih.gov/drugmatrix/

Up-regulated or higher (293):
Abcb6, Abhd17c, Acaa2, Acads, Acp5, Acsf3, Adam15, Add3, Adh1c, Adnp, Adora3, Adsl, Agrn, Akr1a1, Akr7a3, Alad, Amfr, Anpep, Ap2m1, Apoe, Arl2bp, Arpin, As3mt, Aspg, Atp1b1,
Atp5f1c, Atp5mf, Atp5po, Banf1, Bdh2, Bex3, Bola1, Btbd2, C1qa, C1qb, C5h1orf210, C7h8orf82, Calm3, Calml4, Camk2n1, Ccdc22, Cd74, Cdhr5, Cib1, Cideb, Cisd3, Clpp, Clta, Cog2, Cops4,
Cops6, Cotl1, Cox19, Cpa3, Ctsl, Cuta, Dalrd3, Dao, Dcxr, Ddc, Ddx24, Dgcr6, Dnajc15, Dpp4, Dpp7, Dus1l, Dusp11, Dync1li2, Dyrk2, Echdc2, Eef1b2, Eef2, Eif2s1, Eif3h, Eif4a1,
Eif5, Emc3, Ephx2, Esd, Espn, Etf1, Etfb, Exosc4, Ezr, Fahd2a, Fbxw5, Fcgrt, Fgf9, Fibp, Fkbp5, Flna, Folr1, Fuca1, Gc, Gchfr, Gda, Glb1, Glod5, Glrx3, Glul,
Glyatl2, Gnmt, Gpx3, Gss, Gsta2, Gstp1, Haao, Hccs, Hexa, Hmga2, Hsd17b10, Hspbp1, Hypk, Inmt, Ip6k1, Itpa, Ivd, Kars1, Klc4, Klk1b3, Kptn, Krt7, Lamp1, Lamtor2, Laptm4b,
Ldhb, Lhpp, Lrpap1, Lypla2, Man2c1, Mif, Mmp14, Mpp1, Mpst, Mrpl27, Mrpl28, Mrpl43, Mrpl45, Mrps33, Mrps35, Mtarc2, Mxd4, Nat8f3, Naxd, Naxe, Ncoa1, Ndufa10l1, Ndufa3, Ndufa5, Ndufb8,
Ndufs6, Ndufs7, Nherf1, Ninj1, Nlgn2, Nme1, Nme2, Nme3, Nsmce1, Ntmt1, Nudt16l1, Odc1, Oplah, Os9, Osgin1, Pah, Park7, Paxx, Pcbp4, Pccb, Pdrg1, Pecr, Pet100, Pfdn1, Pgcka1,
Phpt1, Pitpnb, Pkp2, Plbd2, Plcg1, Pmpca, Pnpla2, Pc, Polr2i, Popdc2, Ppcs, Ppp1r1a, Ppp2cb, Prelid1, Prodh1, Prodh2, Prph, Psat1, Psmb4, Psmb7, Psmc1, Psmc2, Psmc4, Psme1, Ptcd3,
PTHR1, Pts, Pxmp2, Rab11fip5, Rab17, Ralb, Rbbp7, Rbp1, Rbpms, Rcor1, Ren, RGD1561181, RGD1564906, Rho, Rnaset2, Rpl21, Rpl29, Rpl32, Rpl35a, Rpl6, Rps10, Rps11, Rps15, Rps19, Rps3a,
Rps5, Rps6, Rps8, Scnm1, Sctr, Sdf4, Sertad1, Sgta, Slc22a1, Slc22a18, Slc25a4, Slc6a18, Snx5, Son, Sparc, Sptbn1, Srrm2, St3gal5, St3gal6, Stat3, Stmn1, Stx5, Sult1a1, Tagln2, Tarbp2,
Tff3, Tgm2, Thada, Thtpa, Timm13, Tmed9, Tmem134, Tmem147, Tmem150a, Tmem252, Tmem256, Tnfsf12, Tns1, Tob2, Tpm2, Tpt1, Trak1, Trappc1, Trappc6a, Triobp, Tsc22d4, Tsen34, Tsku, Tst, Txnip,
Tyrobp, Uap1l1, Ubxn6, Umod, Unc45a, Upb1, Uqcc2, Uqcrh, Urod, Use1, Usp2, Vim, Vps4a, Wbp1l, Xylb, Ythdf1, Zeb1, Zfp219

Down-regulated or lower (307):
Aadat, Abhd14b, Acadm, Acox1, Acsl4, Acsm2, Acta2, Acy1, Acyp1, Adi1, Adss2, Auh, Agxt2, Ak3, Amacr, Anp32a, Anxa1, Anxa5, Apcs, Apoo, Arf4, Aspa, Atp1b3, Atp5f1a, Atp5f1d,
Atp5mc1, Atp5mc3, Atp5pb, Atp6v0b, Atp6v1c1, Bckdhb, Bckdk, Bkgd, Bola3, Bri3, Bsg, Btbd1, Btf3, C18h18orf32, Calb1, Calm2, Canx, Card19, Cbr4, Ccdc47, Ccng1, Ccni, Cd63, Cdc42, Cdc50a,
Cdkn2c, Cdo1, Cept1, Ces1c, Chpt1, Cisd1, Cltc, Cltrn, Cmbl, Cnot10, Coa5, Col4a5, Comt, Cox5a, Cox7b, Cpeb4, Cpq, Crtap, Cryab, Crym, Cs, Cstb, Cth, Ctsc, Ctsd,
Ctsh, Cxcl12, Cyb5a, Cycs, Cyp2e1, Dcn, Defb1, Degs1, Dek, Dhtkd1, Diaph1, Dio1, Dmgdh, Dnaaf9, Dnaja2, Dpys, Dstn, Echs1, Eci3, Egf, Enpep, Epcam, Fads1, Fahd1, Fbln5,
Fbp1, Fbxl5, Fbxw11, Fh, Fmc1, Fmo3, Fndc3a, Fth1, Fxyd2, G0s2, G6pc1, Galnt11, Gamt, Gatm, Gclc, Gclm, Gdi2, Gfm1, Gnpnat1, Gucy1b2, Hacl1, Hadhb, Hao2, Hbs1l, Herpud1,
Hibadh, Hipk1, Hnmt, Hnrnpf, Hnrnpk, Hp1bp3, Hprt1, Hsbp1, Hsd11b2, Hspa5, Hspa8, Hspe1, Iah1, Ibsp, Idh3g, Igfbp5, Ilk, Itgb1, Itm2c, Ivns1abp, Jade1, Kat2b, Kgd4, Khk, Kiaa1191,
Pnp, Lactb2, Lage3, Lamp2, Ldha, Ldhal1, LOC103690178, Lrp2, Lyz2, Mal2, Manba, Map4k3, Marchf6, Mcee, Me1, Mgst1, Micos10, Mpc1, Mrfap1, Mrpl53, Msmo1, Msrb1, Mtch2, Myh9, Nap1l4,
Ndfip1, Ndrg1, Ndufb10, Ndufb5, Ndufv2, Nedd4, Nek7, Nfe2l2, Nid2, Nit1, Nit2, Nnt, Nop53, Npm1, Nptxr, Nudt4, Nudt7, Ostf1, P4hb, Pabir1, Pawr, Pcbp1, Pck1, Pdcd6ip, Pdcd7,
Pdia3, Pfdn5, Pgk1, Pgm2, Pgrmc1, Phb2, Pkig, Plekhb2, Pnrc1, Pole4, Ppfibp1, Ppp1cc, Ppp2r1b, Prdx1, Psma1, Psma2, Ptgds, Pttg1ip, Rab11a, Rab11b, Rab29, Rab5a, Rab5if, Retsat, RGD1565157,
RGD1565889, Rheb, Rhoa, Rhot1, Rida, Rnf5, Rnpep, Rpl10, Rpl23, Rpl39, Rpsa, Rraga, RT1-Da, S100a4, Sccpdh, Scoc, Sdcbp, Sdhb, Sdhd, Selenof, Selenop, Sephs1, Septin4, Serf2, Serp1,
Sert1, Slc25a3, Slc25a30, Slc27a2, Slc31a2, Slc38a2, Slc3a1, Slco1a1, Smad5, Smpd1, Snx3, Snx6, Sod1, Sod2, Sostdc1, Spag9, Spp1, Spp2, Srsf11, Srsf5, Sub1, Suclg1, Sult1c2a, Sypl1, Tacr1,
Tardbp, Tbca, Tceal9, Tfrc, Thap4, Thnsl2, Timm23, Tm9sf2, Tmbim6, Tmed2, Tmed7, Tmem14c, Tmem9b, Tmpo, Tnni3, Tpm4, Tram1, Trappc5, Trir, Tsc22d1, Tspan12, Txn1, Txndc12, Uba2, Ube2b,
Ubr7, Uqcrc2, Uso1, Vdac2, Vps29, Wls, Zfp36l1
